# Ritonavir_A-172

Organism: Homo sapiens
Source: Harmonizome dataset Tahoe Therapeutics Tahoe 100M Perturbation Atlas
Set type: drug perturbation
Association: gene-drug perturbation associations by differential expression of gene following drug perturbation
Measurement: gene expression by RNA-seq

Ritonavir perturbation in A-172 cell line (Tahoe Therapeutics)

Increased expression (100):
DCBLD2 AHNAK EFNA5 CDH13 HNRNPA2B1 VCL GLIS3 INTS6 DST ASPH LOX NEK7 SPTBN1 STAT1 SMYD3 APP TFPI PRELID2 PALM2AKAP2 BRIP1 HDAC9 LPP XKR6 DOCK5 NABP1
PDLIM5 RABGAP1L PLOD2 ZSWIM6 LHFPL2 LNPEP MYH9 TRPC1 COL3A1 BNIP3L VMP1 CANX FBXL17 SMAD3 WWTR1 NFE2L1 SDCCAG8 EGFR CDC42BPA SPTAN1 IPO9 SAMD4A ANO6 HUWE1 EXT1
ASCC3 DNMBP SLC4A7 RASAL2 EHBP1 AUTS2 NAV1 MBNL1 HIVEP3 BBS9 FBXL7 MDM2 GLS2 AFF3 HERC4 ADAM32 HSP90AB1 FSTL1 AHNAK2 KLF12 NHS ANKRD36 ERRFI1 NRIP1 CAMSAP2
CEP112 LARP1B TGFBR1 TUSC3 FAT1 FNDC3B CSTF3 BICD1 EHMT1 RASA2 NCKAP1 ZC3H11A LYST HSPA8 DYNC1H1 LAMC1 EXOC4 NID1 ADD1 SEPTIN9 SATB2 FER HYCC1 PHF14 CDK13

Decreased expression (100):
VIM, SPARC, TMSB10, GAPDH, IGFBP3, ABCA1, NDRG1, SERPINE1, B2M, S100A10, S100A6, LMNA, HLA-B, CSTB, DIRAS3, AKAP12, ZFP36L1, MT2A, PLAT, DLG1, PTMA, POTEF, FN1, MAP1B, SLC38A1,
SUCNR1, HSP90B1, TPM4, P4HB, HSPA5, MARCKS, TAGLN2, CD99, P4HA1, S100A4, UBC, CALR, IFITM3, ABI3BP, PKM, LRRFIP1, FTL, IFITM1, PFN1, PDIA3, TRIO, HSPB1, HLA-C, S100A11, IFIT3,
NUCKS1, MX2, PRSS23, TIMP2, LOXL2, FOSL1, ISG15, GARS1, ZMYND8, GOLGA4, HLA-A, SERPINE2, RTN4, PLAUR, SEC61G, DDIT4, IFIT2, MT1X, KRT81, CKAP4, HILPDA, ADM, RPS6, DKK1, RSAD2,
SETD5, ENO2, IFI6, RPL35A, SH3BP5, PPDPF, WSB1, H3-3B, LY6E, TAX1BP1, RPS19, TUBB4B, CD109, ACTG1, LGALS1, FAM162A, SEPTIN7, INSIG1, CCND1, MYADM, GNAS, ACBD3, ULK1, TPT1, RPS8
